Set: LJP006 A375 24H-mitoxantrone-3.33
Species: Homo sapiens
Database: Enrichr library LINCS L1000 Chem Pert
Set type: genes differentially expressed after treatment with a drug or compound
Resource: https://clue.io/

Up-regulated or higher (87):
GADD45B LPXN TRIM22 S100A8 TSPAN7 CILP ID2 GREM1 GADD45A AQP1 FDXR ROBO1 EIF5A H2BC12L HLA-DQA1 VTCN1 PECAM1 SCNN1A ACKR3 PTPRC ATF3 UCP2 TPP1 ATP2A3 SCUBE2
FABP4 ADIRF IFI6 C3 JAM2 SERPINF1 CCN2 CD52 ADA2 SAT1 CLU FST F13A1 GPX3 H1-2 MMP3 FHL1 NUPR1 CXCR4 SULF1 FOSB SLPI SERPINE1 ZMAT3 H2BC5
MXRA5 CLGN MAN1A1 PERP SFN ISYNA1 RGCC MT1X CCL2 DUSP1 CHI3L1 PTPN6 HS2ST1 BTG3 IFI30 CALD1 THY1 MAGEA3 CFD EPHX1 STC1 C2CD2 H2BC12 GAS6 LRRC15
MOSPD1 MT1E FOLR1 AOX1 CCN1 MT1F XIST CDKN1A DDB2 GJA1 TEK PLVAP

Down-regulated or lower (59):
NUP62, TUBB4B, TLE1, IGFBP4, FCGBP, DNAJA1, HSPA8, DICER1, LBR, DMAC2L, MELK, B3GNT1, TCN1, UAP1, TIPARP, CYP1B1, GPATCH8, ASPM, CENPE, TUBB, FABP7, TSPAN8, TUBB3, CENPA, PIP4K2B,
SPINK1, NRIP1, CDK1, NET1, FZD7, HPGD, DNAJB1, KANK1, SPRY2, SETD5, ERBB3, JMJD6, CALM1, CHEK2, MAPK6, CCNF, SUV39H1, CCNA2, TNC, TOP2A, TGM2, DLGAP5, MIA, MSH6, DKK1,
NRN1, TACSTD2, TMEM97, KLHL9, JADE2, MAP3K4, AARS1, DUSP4, KIF20A
